Organism: Homo sapiens
Source: Harmonizome dataset CM4AI KOLF21J CRISPRi Gene Perturbation Atlas
Set type: gene perturbation
Association: gene-gene perturbation associations by differential expression of gene A following perturbation of gene B
Measurement: gene expression by RNA-seq

Increased expression (264):
ACP3, NOX3, VWA3A, LOC105378220, FCRLB, SCNN1D, OIT3, TF, LDHC, ITK, PDF, MAPK11, PPP1R14D, RUFY4, FSD2, XCR1, CLIP4, ARR3, SYTL4, PARP3, AKR1B15, SPOCK2, TCEA3, GNAT3, VWC2L,
LCNL1, AWAT1, OR10G3, DYNAP, SYNE3, VAX2, CNR2, ANKK1, SOWAHB, SAMD11, TREML1, HBZ, GNG13, GJD2, CLEC17A, PTGS1, MFRP, ASCL3, NLRP11, NPC1L1, OR6B3, CNTN6, CSF3, KRTAP13-4, RNASE6,
LTF, DLK1, EPHB3, SPAG6, CHRNB2, TMEM119, OR4D9, CPLX4, MYO1G, MS4A5, TUBB2A, KIAA2012, TRIM10, ZEB2, CD163, FOXD1, PTPRH, PCDHB6, MILR1, DMP1, PGAM4, PRICKLE4, FOXL1, TXLNB, NCBP2L,
PRB1, NDUFS6, GPR55, OR52H1, SDR9C7, OSGIN1, CASP4, KCNMB2, MYOM2, MYOM3, LIX1, TNFRSF9, PTGER4, TLR3, BARHL1, DIRAS3, CIITA, TM4SF20, TBX18, SIRPB2, GJB3, MUC5B, KCNJ1, PLCH2, FOLR2,
SIX3, OR52N2, TEKT2, GMNC, RTL9, C20orf144, CFAP47, TBX1, EPHA10, CHIT1, LOC102723971, ACOD1, STYXL2, CABP7, H1-6, AGXT2, IFITM5, OR2L3, ALPG, GUCY1A1, CRYBA1, WDR97, PNMA6F, HSFX3, KCNA5,
MEIS1, LAMB4, PLA2G5, SLC36A2, CIMIP4, MZB1, MYADML2, TERB1, DAW1, DNAAF6, NOTCH2NLB, QRFP, REELD1, ALDH3A1, LINC02268, TLE7, DQX1, LANCL3, FOXC2, IFIT1B, OR11G2, RERGL, OR56B1, ABCC11, PIK3C2G,
MC5R, MAGEA12, HTR4, SLX1A, SOX30, MMP12, ANGPTL5, GCSAM, PADI4, PLEKHS1, ISX, DYNLRB2, C9orf50, PRR15L, KCNK4, IL17REL, LTB4R2, EBF2, HBG2, CH25H, CD300LF, PMP2, HS3ST6, DYTN, HAO1,
AMIGO1, ZMYND10, KRT80, MLN, IZUMO1, LRRC56, WIF1, EYA4, SH2D2A, TTC9, CAPN9, CCDC24, GPN1, SZT2, AP2M1, PLAC1, ANP32B, SAP130, SMARCC1, PRAM1, MDH2, BABAM1, C5orf63, MCUB, PTGES3,
INPP5D, ADAMTS19, ABRA, TMCC2, LRTM3, TNS4, LGALS4, SP140, ATP6V1C1, GOLGA3, POMGNT1, HAS2, CARNMT1, ZNF555, CCDC12, DNAJC30, PECR, EBF4, VN1R1, MEOX1, C1orf105, PNMA8C, RRH, TLDC2, PEMT,
NUDT18, UBA52, RPL39, TMT1A, TMEM254, DBI, G3BP2, LTAP1, ITGAV, DSN1, TRIP11, ALG5, RCC2, SLC1A2, SHISAL1, GABRR3, ZNF684, ATPAF1, CD59, UBE2V2, GAL, CCM2L, PCIF1, PRCC, USP30,
L3MBTL4, NCAPD3, PLPP6, SCOC, SNED1, STAM2, NAA50, DAB2IP, DCX, RNF121, SWAP70, GRIN2D, ATG4C, PGGT1B

Decreased expression (120):
- C1R (complement C1r)
- SEMG1 (semenogelin 1)
- MDGA1 (MAM domain containing glycosylphosphatidylinositol anchor 1)
- ANGPTL4 (angiopoietin like 4)
- NT5DC3 (5'-nucleotidase domain containing 3)
- GPSM1 (G protein signaling modulator 1)
- PARK7 (Parkinsonism associated deglycase)
- KTI12 (KTI12 chromatin associated homolog)
- ABCA4 (ATP binding cassette subfamily A member 4)
- SERPINA10 (serpin family A member 10)
- FAM161B (FAM161 centrosomal protein B)
- COLEC10 (collectin subfamily member 10)
- KRT17 (keratin 17)
- DCAF12L2 (DDB1 and CUL4 associated factor 12 like 2)
- CDH6 (cadherin 6)
- SFXN3 (sideroflexin 3)
- ADGRF5 (adhesion G protein-coupled receptor F5)
- PDE6C (phosphodiesterase 6C)
- LVRN (laeverin)
- ADAM29 (ADAM metallopeptidase domain 29)
- PRR22 (proline rich 22)
- GSTT2 (glutathione S-transferase theta 2 (gene/pseudogene))
- CAPS (calcyphosine)
- CDCP2 (CUB domain containing protein 2)
- MOGAT3 (monoacylglycerol O-acyltransferase 3)
- NPPA (natriuretic peptide A)
- KCNAB3 (potassium voltage-gated channel subfamily A regulatory beta subunit 3)
- CFAP45 (cilia and flagella associated protein 45)
- SEMA3G (semaphorin 3G)
- C1QTNF2 (C1q and TNF related 2)
- ARMC12 (armadillo repeat containing 12)
- PCP4L1 (Purkinje cell protein 4 like 1)
- RIN1 (Ras and Rab interactor 1)
- ADCY4 (adenylate cyclase 4)
- ARHGAP40 (Rho GTPase activating protein 40)
- GPR34 (G protein-coupled receptor 34)
- CFAP119 (cilia and flagella associated protein 119)
- VXN (vexin)
- FABP12 (fatty acid binding protein 12)
- NIM1K (NIM1 serine/threonine protein kinase)
- UPK3B (uroplakin 3B)
- AMBP (alpha-1-microglobulin/bikunin precursor)
- KCNF1 (potassium voltage-gated channel modifier subfamily F member 1)
- TEX19 (testis expressed 19)
- RGCC (regulator of cell cycle)
- MIP (major intrinsic protein of lens fiber)
- APOLD1 (apolipoprotein L domain containing 1)
- LIMS2 (LIM zinc finger domain containing 2)
- GUF1 (GTP binding elongation factor GUF1)
- ITGAE (integrin subunit alpha E)
- CDAN1 (codanin 1)
- GRIK1 (glutamate ionotropic receptor kainate type subunit 1)
- BBS12 (Bardet-Biedl syndrome 12)
- ACSL6 (acyl-CoA synthetase long chain family member 6)
- CORO2A (coronin 2A)
- PLAU (plasminogen activator, urokinase)
- TNNC1 (troponin C1, slow skeletal and cardiac type)
- RIPOR1 (RHO family interacting cell polarization regulator 1)
- GOLGA6L9 (golgin A6 family like 9)
- HS1BP3 (HCLS1 binding protein 3)
- SLC30A8 (solute carrier family 30 member 8)
- MGAT4C (MGAT4 family member C)
- SMIM20 (small integral membrane protein 20)
- SERF1B (small EDRK-rich factor 1B)
- SPDYE16 (speedy/RINGO cell cycle regulator family member E16)
- SLC19A1 (solute carrier family 19 member 1)
- TSPAN31 (tetraspanin 31)
- LRFN1 (leucine rich repeat and fibronectin type III domain containing 1)
- LUZP1 (leucine zipper protein 1)
- CTTNBP2 (cortactin binding protein 2)
- OR4D1 (olfactory receptor family 4 subfamily D member 1)
- BLTP3B (bridge-like lipid transfer protein family member 3B)
- MSRB2 (methionine sulfoxide reductase B2)
- RPA3 (replication protein A3)
- HSD17B6 (hydroxysteroid 17-beta dehydrogenase 6)
- WWOX (WW domain containing oxidoreductase)
- ARL3 (ARF like GTPase 3)
- ELN (elastin)
- PLEKHA5 (pleckstrin homology domain containing A5)
- SPRY3 (sprouty RTK signaling antagonist 3)
- BARD1 (BRCA1 associated RING domain 1)
- NEDD4L (NEDD4 like E3 ubiquitin protein ligase)
- PLEKHF2 (pleckstrin homology and FYVE domain containing 2)
- SPDYE17 (speedy/RINGO cell cycle regulator family member E17)
- IGSF22 (immunoglobulin superfamily member 22)
- NOS2 (nitric oxide synthase 2)
- ILDR2 (immunoglobulin like domain containing receptor 2)
- MT1F (metallothionein 1F)
- SGSM3 (small G protein signaling modulator 3)
- IWS1 (interacts with SUPT6H, CTD assembly factor 1)
- TTC23 (tetratricopeptide repeat domain 23)
- CYYR1 (cysteine and tyrosine rich 1)
- MAST4 (microtubule associated serine/threonine kinase family member 4)
- PLEKHG4B (pleckstrin homology and RhoGEF domain containing G4B)
- TRIM25 (tripartite motif containing 25)
- SFT2D2 (SFT2 domain containing 2)
- TDRD7 (tudor domain containing 7)
- STOML1 (stomatin like 1)
- SLC25A43 (solute carrier family 25 member 43)
- RNF128 (ring finger protein 128)
- FAM178B (family with sequence similarity 178 member B)
- MISO1 (mitochondrial inner membrane subdomain organizer 1)
- TMEM52 (transmembrane protein 52)
- C1orf216 (chromosome 1 open reading frame 216)
- PUM1 (pumilio RNA binding family member 1)
- LTV1 (LTV1 ribosome biogenesis factor)
- MAGI3 (membrane associated guanylate kinase, WW and PDZ domain containing 3)
- KLHL12 (kelch like family member 12)
- EFNB3 (ephrin B3)
- IRF2BPL (interferon regulatory factor 2 binding protein like)
- TMEM185B (transmembrane protein 185B)
- SPAST (spastin)
- CLK3 (CDC like kinase 3)
- CNKSR2 (connector enhancer of kinase suppressor of Ras 2)
- FTCD (formimidoyltransferase cyclodeaminase)
- UBALD1 (UBA like domain containing 1)
- FAM13A (family with sequence similarity 13 member A)
- MVP (major vault protein)
- KNSTRN (kinetochore localized astrin (SPAG5) binding protein)
- CDIN1 (CDAN1 interacting nuclease 1)

Gene list: ATP1B2
ATPase, Na+/K+ transporting, beta 2 polypeptide. The protein encoded by this gene belongs to the family of Na+/K+ and H+/K+ ATPases beta chain proteins, and to the subfamily of Na+/K+ -ATPases. Na+/K+ -ATPase is an integral membrane protein responsible for establishing and maintaining the electrochemical gradients of Na and K ions across the plasma membrane. These gradients are essential for osmoregulation, for sodium-coupled transport of a variety of organic and inorganic molecules, and for electrical excitability of nerve and muscle. This enzyme is composed of two subunits, a large catalytic subunit (alpha) and a smaller glycoprotein subunit (beta). The beta subunit regulates, through assembly of alpha/beta heterodimers, the number of sodium pumps transported to the plasma membrane. The glycoprotein subunit of Na+/K+ -ATPase is encoded by multiple genes. This gene encodes a beta 2 subunit. Two transcript variants encoding different isoforms have been found for this gene. [provided by RefSeq, Dec 2014] (NCBI Entrez Gene Database, 482)
